Organism: Rattus norvegicus
Source: Enrichr library TG GATES 2020
Set type: genes differentially expressed in rat or human cells and tissues after a compound
Resource: https://toxico.nibiohn.go.jp/english/

Genes (149):
Tgfb3 Tmcc2 Gart Pla1a Fxyd3 Adora1 Als2cl Akr1d1 Dph5 CRXOS Ccdc85c Cavin3 Slc27a5 Prlr Slc4a1 Hnrnpa3 Fgr Col1a2 Enc1 Gar1 G0s2 Rapgef4 Srd5a1 Ago1 Prps2
Jam2 Lbp Wdr43 Ppan Pnpla3 Igfbp1 Tmem9 Inhbe Trmt61a Irs3 Pcp4l1 Kat2b Acsl5 Ca3 Isg15 Steap3 Zmym4 H6pd Col1a1 Ccl24 Acacb Smyd2 Tspyl4 Ube2o Siah2
Igsf10 Acot3 Rgs16 Tmcc1 Hspa4l Mmp2 Islr Cyp3a9 Wdr3 Slc4a4 Fkbp5 Zfhx3 Cyp2t1 Slc35d2 Armc9 Cyb5b Baz1a Arpc4 RGD1559600 Ccng2 Spin2b Acmsd Tor4a Cpa3 H1f0
Rrp12 Prkag2 Eif2b3 Elapor1 Ugt2b1 Cox5a Mlh3 Nat8f5 Aktip Ltbp4 Tsr1 Gnl3 Lox Col6a3 Hspa13 LOC100909491 Adcy4 Gadd45b Spink1 Tfrc Mphosph10 Ptprf Secisbp2l Igfbp2 Olfml3
Clec4m Tgfa Lrtm2 Rgs5 Xrn1 Pip4p2 Dao Egr1 Nqo1 Ppp1r14a Reep1 Kitlg Tcf7l1 Igfbp3 LOC102555928 Dusp6 Hsd11b2 Fabp2 TRIM30E-PS1 Mcam Rpf2 Cd7 Thbd Plin3 Tmed9
LOC100911506 Mx2 Gpm6a Ndufaf4 NUDT10 Asns Slc34a2 Rrs1-ps9 Dab1 P2ry2 Adora2b Slc10a2 Col4a5 Rab40b Nim1k Mtmr7 Prss32 Cd14 Smoc1 Serpina7 Tfdp2 Ugt2b34l1 Fermt3 Eif1a

Gene set: 14d FUR
